# BRD-A42628519_-666_MCF7_6.0_h_10.0_um

Organism: Homo sapiens
Source: Harmonizome dataset LINCS L1000 CMAP Signatures of Differentially Expressed Genes for Small Molecules
Set type: small molecule perturbation
Association: gene-small molecule associations by differential expression of gene following small molecule perturbation
Measurement: gene expression by L1000 assay

Increased expression (15):
ACTG2 CCNA1 CLEC2B COL15A1 FST G0S2 GJA1 GPNMB LAMC1 MME NIBAN1 PLIN1 SRGN SYNM THBD

Decreased expression (8):
- CNPY3 (canopy FGF signaling regulator 3)
- ZMAT3 (zinc finger matrin-type 3)
- PRKCH (protein kinase C eta)
- LOC100505650
- BBLN (bublin coiled coil protein)
- TPD52L1 (TPD52 like 1)
- CTTN (cortactin)
- CAST (calpastatin)
